Organism: Homo sapiens
Source: Enrichr library LINCS L1000 Chem Pert
Set type: genes differentially expressed after treatment with a drug or compound
Resource: https://clue.io/

Up-regulated or higher (98):
ABCB6, ADA, ADAMTS5, ADCY9, ADGRL1, ALDOC, AMDHD2, ARMCX1, BLVRA, CCDC92, CD24, CDC42BPA, CHGB, CLEC2B, CP, CTSL, DMXL2, DNAJC12, ENO2, EPB41L3, EPHX1, FADS1, FBXO11, FOXO4, GABBR1,
GAGE3, GLRX, GM2A, GNAI2, GNB5, GNS, GULP1, H1-2, H2BC5, HCFC1R1, HMG20B, IFI30, IL13RA2, INSIG1, INSR, ISYNA1, JARID2, LGALS1, LGMN, LPCAT1, METRN, MMP9, MT1X, MT2A, MXRA7,
NEAT1, NIPSNAP1, NPC2, OAT, OSR2, PALLD, PCLO, PCMT1, PCSK1, PCSK1N, PEG10, PFKM, PLAU, PLK2, PPP1CC, PRAF2, PRKAR2B, PSAP, RABAC1, RIMS3, RNASE1, ROGDI, RTL8C, RTN2, RTN3,
SCG2, SCN3A, SCPEP1, SELENOP, SERPINF1, SLC31A2, SNN, SNX2, SPINK2, SPINT2, SQSTM1, SST, STXBP1, SYT1, TMEM135, TNNT1, TPD52, TPP1, TSPAN4, TUBA1A, TUBB2A, TUSC3, VAT1

Down-regulated or lower (105):
ABCE1, ADGRE5, AKR1C3, ALDH3A1, ALDH5A1, ANXA1, ARAP2, AREG, ATF5, AXIN1, BCAT1, C1QBP, CCNA2, CD58, COL1A1, COMT, CXCL8, DCTD, DDAH1, DDX10, DDX21, DENND2D, DPH2, DUSP2, EFEMP1,
FA2H, FABP4, FABP5, FERMT1, FGFR3, FHL2, FOSL1, FPGS, GATM, GNL3, GPX2, GRWD1, GZMB, H2AX, HACD3, HMGCS2, HOPX, HSPD1, HSPH1, ICAM2, IGFBP4, INPP1, JADE2, KLK6, KRT13,
LOC100505650, LPL, MANSC1, MAP3K5, MECOM, MSLN, MT1M, MTHFD2, MYC, MYRF, NAXD, NGRN, NID1, NOP56, NR2F2, ODC1, P4HTM, PCNA, PDLIM1, PDLIM5, PHACTR2, PHKA1, PLBD1, POLR3E, PSAT1,
PUM3, QDPR, RPIA, SCUBE2, SLC27A2, SLC35F2, SLC5A6, SLC7A1, SLCO4A1, SMAD3, SMAGP, SNRPB, SORBS2, SPINK1, SRC, SRGN, ST7, STC2, STEAP1, TACSTD2, TIMM9, TM4SF1, TMEM243, TMPRSS4, TP53,
TSPAN8, UBE2C, USP1, VWF, ZBTB38

Gene set: LJP008 HT29 24H-pracinostat-1.11
